Gene list: AC-98-QW77_0.01uM
Species: Homo sapiens
Database: Harmonizome dataset NIBR DRUG-seq U2OS MoA Box Gene Expression Profiles
Description: Dose=0.01uM, CGC-11047 free base (Novartis, 6475492)
Link: https://pubchem.ncbi.nlm.nih.gov/compound/6475492
Set type: drug perturbation
Association: gene-drug perturbation associations by differential expression of gene following drug perturbation
Measurement: gene expression by RNA-seq

Increased expression (9):
RPS28, TIMM8B, LSM7, MYL2, TFDP1, SRMS, HAL, CREG1, CATSPER3

Decreased expression (6):
WRAP53, CNKSR3, KMT5A, TMEM50A, TOR1A, GABARAPL1
